Gene list: CPC014 A375 6H-BRD-A60245366-10.0
Species: Homo sapiens
Database: Enrichr library LINCS L1000 Chem Pert
Set type: genes differentially expressed after treatment with a drug or compound
Resource: https://clue.io/

Up-regulated or higher (78):
ACKR4, AFF1, AHCYL2, AKTIP, ANAPC5, APMAP, ASCL1, ATOSB, ATP2B1, ATP2B2, ATXN10, BAHCC1, C6orf62, CACNA1I, CACNB2, CADM4, CARMIL1, CCND2, CD164, CD44, CDC14B, CIB2, CLCNKB, CLOCK, CYP1A2,
DDX60, DICER1, DNPH1, EID1, ENPP1, ETF1, GNG5, HLA-DRA, HTR5A, IFNGR1, IFT74, IGFALS, IL15, ING1, ITGA2B, ITPR1, JUN, KAT8, KCNMA1, KIF18B, KIF5B, KLK13, KNG1, KRT31, LHCGR,
LILRB3, MAP3K7, NPAS1, NPR2, NR0B1, NR0B2, NR4A3, NRF1, NRSN2, NRTN, PHC1, PLXNB2, PODNL1, PPFIBP2, PPIA, PPP2R5D, PSEN1, PTPRF, RHOV, SMYD3, TMED10, TMEM106C, TMEM156, TMEM230, TMPRSS3,
UTP14A, XIST, ZNF329

Down-regulated or lower (78):
- ABCF1 (ATP binding cassette subfamily F member 1)
- ACRV1 (acrosomal vesicle protein 1)
- AMACR (alpha-methylacyl-CoA racemase)
- AMDHD2 (amidohydrolase domain containing 2)
- ANO1 (anoctamin 1)
- ANO2 (anoctamin 2)
- AP3S2 (adaptor related protein complex 3 subunit sigma 2)
- ARHGAP25 (Rho GTPase activating protein 25)
- ARID3B (AT-rich interaction domain 3B)
- ARPC2 (actin related protein 2/3 complex subunit 2)
- ARRB2 (arrestin beta 2)
- ASPH (aspartate beta-hydroxylase)
- ATXN7L1 (ataxin 7 like 1)
- AURKA (aurora kinase A)
- BHLHE40 (basic helix-loop-helix family member e40)
- BLVRA (biliverdin reductase A)
- BSPRY (B-box and SPRY domain containing)
- CASP10 (caspase 10)
- CASP3 (caspase 3)
- CASP6 (caspase 6)
- CBR3 (carbonyl reductase 3)
- CCN2 (cellular communication network factor 2)
- CD84 (CD84 molecule)
- CENPM (centromere protein M)
- CLEC16A (C-type lectin domain containing 16A)
- COL8A1 (collagen type VIII alpha 1 chain)
- COPS7A (COP9 signalosome subunit 7A)
- CYP27B1 (cytochrome P450 family 27 subfamily B member 1)
- DCAF8 (DDB1 and CUL4 associated factor 8)
- DHRS2 (dehydrogenase/reductase 2)
- DIAPH2-AS1 (DIAPH2 antisense RNA 1)
- DMAC2L (distal membrane arm assembly component 2 like)
- DNAI2 (dynein axonemal intermediate chain 2)
- DNTTIP2 (deoxynucleotidyltransferase terminal interacting protein 2)
- DPP6 (dipeptidyl peptidase like 6)
- DPYSL3 (dihydropyrimidinase like 3)
- DSG2 (desmoglein 2)
- DUS2 (dihydrouridine synthase 2)
- DYNC1I1 (dynein cytoplasmic 1 intermediate chain 1)
- EGFR (epidermal growth factor receptor)
- EIF4A1 (eukaryotic translation initiation factor 4A1)
- EML3 (EMAP like 3)
- ERAP1 (endoplasmic reticulum aminopeptidase 1)
- EVL (Enah/Vasp-like)
- FOXG1 (forkhead box G1)
- GFER (growth factor, augmenter of liver regeneration)
- GLUD2 (glutamate dehydrogenase 2)
- GNG11 (G protein subunit gamma 11)
- HAND2 (heart and neural crest derivatives expressed 2)
- HCG4B (HLA complex group 4B)
- HELZ (helicase with zinc finger)
- HHEX (hematopoietically expressed homeobox)
- HIKESHI (heat shock protein nuclear import factor hikeshi)
- HSD17B11 (hydroxysteroid 17-beta dehydrogenase 11)
- HTATSF1 (HIV-1 Tat specific factor 1)
- IKBKE (inhibitor of nuclear factor kappa B kinase subunit epsilon)
- JADE2 (jade family PHD finger 2)
- JMJD6 (jumonji domain containing 6, arginine demethylase and lysine hydroxylase)
- KLF9 (KLF transcription factor 9)
- KLHL21 (kelch like family member 21)
- MAP3K4 (mitogen-activated protein kinase kinase kinase 4)
- MELK (maternal embryonic leucine zipper kinase)
- NOS3 (nitric oxide synthase 3)
- PHGDH (phosphoglycerate dehydrogenase)
- PRB1 (proline rich protein BstNI subfamily 1)
- PSMC6 (proteasome 26S subunit, ATPase 6)
- RPN1 (ribophorin I)
- SESN1 (sestrin 1)
- SGCB (sarcoglycan beta)
- SH3BP5 (SH3 domain binding protein 5)
- SIRT5 (sirtuin 5)
- SPEN (spen family transcriptional repressor)
- TP53BP2 (tumor protein p53 binding protein 2)
- USP14 (ubiquitin specific peptidase 14)
- ZMIZ1 (zinc finger MIZ-type containing 1)
- ZNF586 (zinc finger protein 586)
- ZWINT (ZW10 interacting kinetochore protein)
- ZXDB (zinc finger X-linked duplicated B)
